Organism: Homo sapiens
Source: Enrichr library LINCS L1000 Chem Pert
Set type: genes differentially expressed after treatment with a drug or compound
Resource: https://clue.io/

Up-regulated or higher (48):
- NPAS1 (neuronal PAS domain protein 1)
- NR0B1 (nuclear receptor subfamily 0 group B member 1)
- HLTF (helicase like transcription factor)
- MELK (maternal embryonic leucine zipper kinase)
- CDHR1 (cadherin related family member 1)
- AAGAB (alpha and gamma adaptin binding protein)
- POLD4 (DNA polymerase delta 4, accessory subunit)
- NFIB (nuclear factor I B)
- CCNB1 (cyclin B1)
- AMIGO2 (adhesion molecule with Ig like domain 2)
- HERC6 (HECT and RLD domain containing E3 ubiquitin protein ligase family member 6)
- HEBP1 (heme binding protein 1)
- CEP76 (centrosomal protein 76)
- CLN3 (CLN3 lysosomal/endosomal transmembrane protein, battenin)
- HSP90B1 (heat shock protein 90 beta family member 1)
- ERLIN1 (ER lipid raft associated 1)
- GPC1 (glypican 1)
- AASS (aminoadipate-semialdehyde synthase)
- BNC2 (basonuclin zinc finger protein 2)
- DICER1 (dicer 1, ribonuclease III)
- GLO1 (glyoxalase I)
- KBTBD11 (kelch repeat and BTB domain containing 11)
- PNLIPRP2 (pancreatic lipase related protein 2 (gene/pseudogene))
- AMZ2 (archaelysin family metallopeptidase 2)
- DNAJB4 (DnaJ heat shock protein family (Hsp40) member B4)
- RNF34 (ring finger protein 34)
- OR2J3 (olfactory receptor family 2 subfamily J member 3)
- SYNGR3 (synaptogyrin 3)
- NR0B2 (nuclear receptor subfamily 0 group B member 2)
- OGT (O-linked N-acetylglucosamine (GlcNAc) transferase)
- ALDOA (aldolase, fructose-bisphosphate A)
- DNAI2 (dynein axonemal intermediate chain 2)
- NUDT7 (nudix hydrolase 7)
- SLC5A6 (solute carrier family 5 member 6)
- ALDOB (aldolase, fructose-bisphosphate B)
- PTK2B (protein tyrosine kinase 2 beta)
- CAPZA2 (capping actin protein of muscle Z-line subunit alpha 2)
- CLEC1B (C-type lectin domain family 1 member B)
- ITGAV (integrin subunit alpha V)
- ALDH9A1 (aldehyde dehydrogenase 9 family member A1)
- ZZEF1 (zinc finger ZZ-type and EF-hand domain containing 1)
- EP300 (EP300 lysine acetyltransferase)
- TMCC1 (transmembrane and coiled-coil domain family 1)
- MAP4K5 (mitogen-activated protein kinase kinase kinase kinase 5)
- PHGDH (phosphoglycerate dehydrogenase)
- CYP2E1 (cytochrome P450 family 2 subfamily E member 1)
- INVS (inversin)
- NEUROG3 (neurogenin 3)

Down-regulated or lower (62):
- REEP4 (receptor accessory protein 4)
- CHKA (choline kinase alpha)
- ST8SIA3 (ST8 alpha-N-acetyl-neuraminide alpha-2,8-sialyltransferase 3)
- AMBN (ameloblastin)
- NR4A3 (nuclear receptor subfamily 4 group A member 3)
- DUOX2 (dual oxidase 2)
- LILRB3 (leukocyte immunoglobulin like receptor B3)
- CNTNAP1 (contactin associated protein 1)
- ADRB3 (adrenoceptor beta 3)
- HNRNPR (heterogeneous nuclear ribonucleoprotein R)
- HDHD5 (haloacid dehalogenase like hydrolase domain containing 5)
- IPO7 (importin 7)
- CDC14A (cell division cycle 14A)
- AMOT (angiomotin)
- PDE4DIP (phosphodiesterase 4D interacting protein)
- IL22RA1 (interleukin 22 receptor subunit alpha 1)
- SKIC2 (SKI2 subunit of superkiller complex)
- RPA1 (replication protein A1)
- ACTB (actin beta)
- FCHSD2 (FCH and double SH3 domains 2)
- CDK5RAP3 (CDK5 regulatory subunit associated protein 3)
- B3GALT4 (beta-1,3-galactosyltransferase 4)
- EPB41L3 (erythrocyte membrane protein band 4.1 like 3)
- GM2A (ganglioside GM2 activator)
- HADH (hydroxyacyl-CoA dehydrogenase)
- TMEM230 (transmembrane protein 230)
- CDC14B (cell division cycle 14B)
- HDGFL3 (HDGF like 3)
- DPYD (dihydropyrimidine dehydrogenase)
- ITGB5 (integrin subunit beta 5)
- RREB1 (ras responsive element binding protein 1)
- TJP1 (tight junction protein 1)
- DSCR4 (Down syndrome critical region 4)
- ARID1A (AT-rich interaction domain 1A)
- RENBP (renin binding protein)
- HESX1 (HESX homeobox 1)
- APMAP (adipocyte plasma membrane associated protein)
- CIB2 (calcium and integrin binding family member 2)
- ATF4 (activating transcription factor 4)
- EIF2B3 (eukaryotic translation initiation factor 2B subunit gamma)
- BCL7A (BAF chromatin remodeling complex subunit BCL7A)
- ADAMTS8 (ADAM metallopeptidase with thrombospondin type 1 motif 8)
- NPEPL1 (aminopeptidase like 1)
- PTPN12 (protein tyrosine phosphatase non-receptor type 12)
- DDX19A (DEAD-box helicase 19A)
- CASP1 (caspase 1)
- ATG3 (autophagy related 3)
- ABCC6 (ATP binding cassette subfamily C member 6)
- KIR3DL1 (killer cell immunoglobulin like receptor, three Ig domains and long cytoplasmic tail 1)
- WNT7A (Wnt family member 7A)
- ITGB6 (integrin subunit beta 6)
- ARHGAP35 (Rho GTPase activating protein 35)
- DPYSL4 (dihydropyrimidinase like 4)
- FZR1 (fizzy and cell division cycle 20 related 1)
- WSB2 (WD repeat and SOCS box containing 2)
- AGPAT1 (1-acylglycerol-3-phosphate O-acyltransferase 1)
- ABHD5 (abhydrolase domain containing 5, lysophosphatidic acid acyltransferase)
- HSPA13 (heat shock protein family A (Hsp70) member 13)
- HOXB8 (homeobox B8)
- CASP6 (caspase 6)
- DHRS7 (dehydrogenase/reductase 7)
- FAM149B1 (family with sequence similarity 149 member B1)

Gene list: CPC009 HEPG2 6H-BRD-K55722623-10.0
